Organism: Homo sapiens
Source: DSigDB
Evidence: expression signature from Connectivity Map microarrays

Down in HL60 cells (1):
- SLC16A3 (solute carrier family 16 member 3)

Down in PC3 cells (1):
- CYP1B1 (cytochrome P450 family 1 subfamily B member 1)

Compound: tiabendazole
